Gene set: AE-17-IZ62_0.01uM
Species: Homo sapiens
Database: Harmonizome dataset NIBR DRUG-seq U2OS MoA Box Gene Expression Profiles
Description: Dose=0.01uM, 5-(4-Meo-PH)-2H-pyrazole-3-carboxylic acid (3,4,5-tri-meo-benzylidene)-hydrazide (Novartis, 5726113)
Link: https://pubchem.ncbi.nlm.nih.gov/compound/5726113
Set type: drug perturbation
Association: gene-drug perturbation associations by differential expression of gene following drug perturbation
Measurement: gene expression by RNA-seq

Increased expression (2):
RPL35, ARF6
